LJP005 MDAMB231 24H-radicicol-10
Homo sapiens, Enrichr library LINCS L1000 Chem Pert

Set type: genes differentially expressed after treatment with a drug or compound
Resource: https://clue.io/

Up-regulated or higher (40):
SFTPB SNX11 PLTP TBX3 HMGCS1 SFTPC SPINK1 SLC7A8 CXCL5 DHRS2 GLUL SFN HOXA1 SST AKR1B10 UGDH ABHD4 ZNF165 PPP1R15A NUDT9 STK26 APOL1 HMOX1 DNAJB2 TRAM1
HSPD1 SQLE SLC7A11 QPRT SERPINH1 GCLC GSTA1 NEDD4L EPHX1 ABCB6 HSPH1 NCOA3 GPM6B AKR1C1 HSPB8

Down-regulated or lower (39):
AKAP12, ARHGDIB, ASPN, AXL, BRCA1, CENPU, CNN3, COL13A1, DPYSL2, DUSP6, EIF5A, EMP1, EPHB2, F2R, FABP5, FBN1, GNAS, GRIA2, IER3, IFITM3, LRIG1, MCM3, MCM7, MGP, NAV2,
NREP, OLFM4, PAM, PEG10, PRKAR2B, PRKCA, RTN1, SDC1, SRPX, TFPI2, TGFB1I1, THBS1, TIMM9, TUBG1
